Organism: Homo sapiens
Source: Enrichr library LINCS L1000 Chem Pert
Set type: genes differentially expressed after treatment with a drug or compound
Resource: https://clue.io/

Up-regulated or higher (128):
- AAMDC (adipogenesis associated Mth938 domain containing)
- ADCYAP1 (adenylate cyclase activating polypeptide 1)
- AHCYL2 (adenosylhomocysteinase like 2)
- AKR1C1 (aldo-keto reductase family 1 member C1)
- AMIGO2 (adhesion molecule with Ig like domain 2)
- AOX1 (aldehyde oxidase 1)
- AQP1 (aquaporin 1 (Colton blood group))
- ARHGAP35 (Rho GTPase activating protein 35)
- BCAN (brevican)
- BSPRY (B-box and SPRY domain containing)
- CACNA1B (calcium voltage-gated channel subunit alpha1 B)
- CACNB2 (calcium voltage-gated channel auxiliary subunit beta 2)
- CALD1 (caldesmon 1)
- CALM3 (calmodulin 3)
- CASP6 (caspase 6)
- CBFA2T3 (CBFA2/RUNX1 partner transcriptional co-repressor 3)
- CCL25 (C-C motif chemokine ligand 25)
- CEP104 (centrosomal protein 104)
- CFH (complement factor H)
- CHD5 (chromodomain helicase DNA binding protein 5)
- CHRM3 (cholinergic receptor muscarinic 3)
- CMC2 (C-X9-C motif containing 2)
- CRTC1 (CREB regulated transcription coactivator 1)
- CTF1 (cardiotrophin 1)
- CTNND2 (catenin delta 2)
- CTRB2 (chymotrypsinogen B2)
- CYLD (CYLD lysine 63 deubiquitinase)
- CYP2R1 (cytochrome P450 family 2 subfamily R member 1)
- CYP46A1 (cytochrome P450 family 46 subfamily A member 1)
- DCTD (dCMP deaminase)
- DDX31 (DEAD-box helicase 31)
- DICER1 (dicer 1, ribonuclease III)
- DNAAF2 (dynein axonemal assembly factor 2)
- DPM2 (dolichyl-phosphate mannosyltransferase subunit 2, regulatory)
- DTL (denticleless E3 ubiquitin protein ligase adapter)
- DTNA (dystrobrevin alpha)
- DVL1 (dishevelled segment polarity protein 1)
- DYNC1LI1 (dynein cytoplasmic 1 light intermediate chain 1)
- EN1 (engrailed homeobox 1)
- ERAP1 (endoplasmic reticulum aminopeptidase 1)
- ERC2 (ELKS/RAB6-interacting/CAST family member 2)
- ESR1 (estrogen receptor 1)
- ETF1 (eukaryotic translation termination factor 1)
- FABP5 (fatty acid binding protein 5)
- FAM168B (family with sequence similarity 168 member B)
- FNBP1 (formin binding protein 1)
- G3BP1 (G3BP stress granule assembly factor 1)
- GAPVD1 (GTPase activating protein and VPS9 domains 1)
- GPC1 (glypican 1)
- HAVCR1 (hepatitis A virus cellular receptor 1)
- HEMK1 (HemK methyltransferase 1, mitochondrial release factors N(5)-glutamine)
- HNF4G (hepatocyte nuclear factor 4 gamma)
- HSP90B1 (heat shock protein 90 beta family member 1)
- HSPH1 (heat shock protein family H (Hsp110) member 1)
- ICOS (inducible T cell costimulator)
- IGHM (immunoglobulin heavy constant mu)
- IL16 (interleukin 16)
- JPT2 (Jupiter microtubule associated homolog 2)
- KLHL21 (kelch like family member 21)
- KRT84 (keratin 84)
- LAMA2 (laminin subunit alpha 2)
- LAP3 (leucine aminopeptidase 3)
- LRPAP1 (LDL receptor related protein associated protein 1)
- MELK (maternal embryonic leucine zipper kinase)
- MPIG6B (megakaryocyte and platelet inhibitory receptor G6b)
- MTCL1 (microtubule crosslinking factor 1)
- NHLRC2 (NHL repeat containing 2)
- NPEPL1 (aminopeptidase like 1)
- NQO2 (N-ribosyldihydronicotinamide:quinone dehydrogenase 2)
- NR0B1 (nuclear receptor subfamily 0 group B member 1)
- NR0B2 (nuclear receptor subfamily 0 group B member 2)
- NREP (neuronal regeneration related protein)
- NRG1 (neuregulin 1)
- NSUN5P1 (NSUN5 pseudogene 1)
- NUDT21 (nudix hydrolase 21)
- OXSR1 (oxidative stress responsive kinase 1)
- PEA15 (proliferation and apoptosis adaptor protein 15)
- PHGDH (phosphoglycerate dehydrogenase)
- PKP3 (plakophilin 3)
- PLP1 (proteolipid protein 1)
- PLSCR2 (phospholipid scramblase 2)
- PLXDC1 (plexin domain containing 1)
- PLXNA1 (plexin A1)
- PODXL (podocalyxin like)
- POLG2 (DNA polymerase gamma 2, accessory subunit)
- POLR3F (RNA polymerase III subunit F)
- PON1 (paraoxonase 1)
- PPM1H (protein phosphatase, Mg2+/Mn2+ dependent 1H)
- PPP1R14B (protein phosphatase 1 regulatory inhibitor subunit 14B)
- PRX (periaxin)
- PSMA2 (proteasome 20S subunit alpha 2)
- PTK2B (protein tyrosine kinase 2 beta)
- PTMA (prothymosin alpha)
- PWP1 (PWP1 homolog, endonuclein)
- RAD50 (RAD50 double strand break repair protein)
- REG1CP (regenerating family member 1 gamma, pseudogene)
- RFPL2 (ret finger protein like 2)
- RFX1 (regulatory factor X1)
- RIMS2 (regulating synaptic membrane exocytosis 2)
- RPA1 (replication protein A1)
- RPL18 (ribosomal protein L18)
- RPL31 (ribosomal protein L31)
- RREB1 (ras responsive element binding protein 1)
- SERPINB13 (serpin family B member 13)
- SIKE1 (suppressor of IKBKE 1)
- SLC22A1 (solute carrier family 22 member 1)
- SLC29A1 (solute carrier family 29 member 1 (Augustine blood group))
- SLC30A10 (solute carrier family 30 member 10)
- SLC38A7 (solute carrier family 38 member 7)
- SLC3A2 (solute carrier family 3 member 2)
- SMC1A (structural maintenance of chromosomes 1A)
- SOD2 (superoxide dismutase 2)
- SPINK2 (serine peptidase inhibitor Kazal type 2)
- SPPL2B (signal peptide peptidase like 2B)
- SQLE (squalene epoxidase)
- SRC (SRC proto-oncogene, non-receptor tyrosine kinase)
- SRGN (serglycin)
- SRPK3 (SRSF protein kinase 3)
- SSTR3 (somatostatin receptor 3)
- TAF1A (TATA-box binding protein associated factor, RNA polymerase I subunit A)
- TFDP1 (transcription factor Dp-1)
- TRPM3 (transient receptor potential cation channel subfamily M member 3)
- UBE3B (ubiquitin protein ligase E3B)
- UTP25 (UTP25 small subunit processome component)
- VWA7 (von Willebrand factor A domain containing 7)
- ZNF586 (zinc finger protein 586)
- ZNF589 (zinc finger protein 589)
- ZNRF4 (zinc and ring finger 4)

Down-regulated or lower (116):
- AASDHPPT (aminoadipate-semialdehyde dehydrogenase-phosphopantetheinyl transferase)
- ABCG1 (ATP binding cassette subfamily G member 1)
- ACO2 (aconitase 2)
- ADAM3A (ADAM metallopeptidase domain 3A (pseudogene))
- ADAM5 (ADAM metallopeptidase domain 5 (pseudogene))
- ADCY2 (adenylate cyclase 2)
- AKT1 (AKT serine/threonine kinase 1)
- ALMS1 (ALMS1 centrosome and basal body associated protein)
- AMD1 (adenosylmethionine decarboxylase 1)
- ASCC3 (activating signal cointegrator 1 complex subunit 3)
- ASPH (aspartate beta-hydroxylase)
- ATP6V0C (ATPase H+ transporting V0 subunit c)
- BCL6 (BCL6 transcription repressor)
- BCLAF1 (BCL2 associated transcription factor 1)
- BCR (BCR activator of RhoGEF and GTPase)
- BMP1 (bone morphogenetic protein 1)
- CALM1 (calmodulin 1)
- CALM3 (calmodulin 3)
- CALML5 (calmodulin like 5)
- CALR (calreticulin)
- CAPN10 (calpain 10)
- CASP7 (caspase 7)
- CASQ2 (calsequestrin 2)
- CBFA2T2 (CBFA2/RUNX1 partner transcriptional co-repressor 2)
- CCL18 (C-C motif chemokine ligand 18)
- CCNP (cyclin P)
- CDC25A (cell division cycle 25A)
- CDK2 (cyclin dependent kinase 2)
- CDKN2D (cyclin dependent kinase inhibitor 2D)
- CHCHD7 (coiled-coil-helix-coiled-coil-helix domain containing 7)
- CNOT4 (CCR4-NOT transcription complex subunit 4)
- CNPY2 (canopy FGF signaling regulator 2)
- COLGALT2 (collagen beta(1-O)galactosyltransferase 2)
- COPB2 (coat protein complex I subunit beta 2)
- COX7A2 (cytochrome c oxidase subunit 7A2)
- COX7B (cytochrome c oxidase subunit 7B)
- COX7C (cytochrome c oxidase subunit 7C)
- CPA2 (carboxypeptidase A2)
- CPE (carboxypeptidase E)
- CREB1 (cAMP responsive element binding protein 1)
- CRYBB1 (crystallin beta B1)
- CYFIP2 (cytoplasmic FMR1 interacting protein 2)
- CYP1A1 (cytochrome P450 family 1 subfamily A member 1)
- CYP21A2 (cytochrome P450 family 21 subfamily A member 2)
- DBP (D-box binding PAR bZIP transcription factor)
- DGKA (diacylglycerol kinase alpha)
- DHRS2 (dehydrogenase/reductase 2)
- DLK2 (delta like non-canonical Notch ligand 2)
- DNAJC9 (DnaJ heat shock protein family (Hsp40) member C9)
- ECPAS (Ecm29 proteasome adaptor and scaffold)
- EGR1 (early growth response 1)
- EPS8 (EGFR pathway substrate 8, signaling adaptor)
- ERBB2 (erb-b2 receptor tyrosine kinase 2)
- FBXL18 (F-box and leucine rich repeat protein 18)
- FN3K (fructosamine 3 kinase)
- FTSJ1 (FtsJ RNA 2'-O-methyltransferase 1)
- GABRG2 (gamma-aminobutyric acid type A receptor subunit gamma2)
- GABRR2 (gamma-aminobutyric acid type A receptor subunit rho2)
- GGA1 (golgi associated, gamma adaptin ear containing, ARF binding protein 1)
- GNAI3 (G protein subunit alpha i3)
- GNB5 (G protein subunit beta 5)
- HAUS7 (HAUS augmin like complex subunit 7)
- HLA-DRA (major histocompatibility complex, class II, DR alpha)
- HMGCR (3-hydroxy-3-methylglutaryl-CoA reductase)
- HNRNPA3 (heterogeneous nuclear ribonucleoprotein A3)
- HS2ST1 (heparan sulfate 2-O-sulfotransferase 1)
- IGFBP1 (insulin like growth factor binding protein 1)
- IGFBP2 (insulin like growth factor binding protein 2)
- IKBKB (inhibitor of nuclear factor kappa B kinase subunit beta)
- IL12A (interleukin 12A)
- ITGB3 (integrin subunit beta 3)
- KAT8 (lysine acetyltransferase 8)
- KIAA0319L (KIAA0319 like)
- KIFBP (kinesin family binding protein)
- L1CAM (L1 cell adhesion molecule)
- LINC00652 (long independently transcribed non-coding RNA 652)
- LSR (lipolysis stimulated lipoprotein receptor)
- MSH6 (mutS homolog 6)
- NAXD (NAD(P)HX dehydratase)
- NET1 (neuroepithelial cell transforming 1)
- NFKB2 (nuclear factor kappa B subunit 2)
- NGRN (neugrin, neurite outgrowth associated)
- NOX1 (NADPH oxidase 1)
- NPBWR2 (neuropeptides B and W receptor 2)
- NR2F6 (nuclear receptor subfamily 2 group F member 6)
- NR3C1 (nuclear receptor subfamily 3 group C member 1)
- NR3C2 (nuclear receptor subfamily 3 group C member 2)
- NTRK2 (neurotrophic receptor tyrosine kinase 2)
- NUP188 (nucleoporin 188)
- PDIA6 (protein disulfide isomerase family A member 6)
- PLEKHH3 (pleckstrin homology, MyTH4 and FERM domain containing H3)
- PMP22 (peripheral myelin protein 22)
- PMPCA (peptidase, mitochondrial processing subunit alpha)
- PNLIPRP2 (pancreatic lipase related protein 2 (gene/pseudogene))
- POP4 (POP4 ribonuclease P/MRP subunit)
- PPID (peptidylprolyl isomerase D)
- PPP1R13B (protein phosphatase 1 regulatory subunit 13B)
- PTK2 (protein tyrosine kinase 2)
- PUF60 (poly(U) binding splicing factor 60)
- RAB27A (RAB27A, member RAS oncogene family)
- RADX (RPA1 related single stranded DNA binding protein, X-linked)
- RARB (retinoic acid receptor beta)
- RUVBL1 (RuvB like AAA ATPase 1)
- SKP1 (S-phase kinase associated protein 1)
- SLC35F2 (solute carrier family 35 member F2)
- ST3GAL6 (ST3 beta-galactoside alpha-2,3-sialyltransferase 6)
- TEDC2 (tubulin epsilon and delta complex 2)
- TGFBR2 (transforming growth factor beta receptor 2)
- TIMM17B (translocase of inner mitochondrial membrane 17B)
- TJP1 (tight junction protein 1)
- TLE1 (TLE family member 1, transcriptional corepressor)
- TMEM230 (transmembrane protein 230)
- TOP2A (DNA topoisomerase II alpha)
- ZMYM2 (zinc finger MYM-type containing 2)
- ZNF821 (zinc finger protein 821)
- ZNF83 (zinc finger protein 83)

Set: CPC014 NPC 24H-BRD-U86922168-10.0
